Organism: Homo sapiens
Source: CM4AI KOLF21J CRISPRi Gene Perturbation Atlas, Harmonizome

Up-regulated genes (242):
AAMP, ABCA12, ABCC2, ABCG4, ABTB3, ACER1, ACTL10, ADAD2, ADORA3, AGER, AKAP1, AKR1D1, AMDHD1, ANKRD6, ANXA10, APOBEC1, APOL1, AQP8, ARHGAP20, ARHGAP36, ARID3B, ARRDC5, ART1, ASB12, ASB5,
BCL2L11, BHLHA9, BLNK, BRD1, C11orf87, C1orf162, CABCOCO1, CASKIN1, CASP4, CATSPERZ, CCDC134, CCDC146, CCNG1, CD274, CD47, CDH19, CEP170, CFP, CHRNB2, CHRNB3, CIMIP7, CLEC18A, CLHC1, CMPK2, CNPY2,
COL17A1, COX7B2, CPLANE2, CPLX4, CRYGB, CRYZ, CX3CL1, CXCL14, CXCR2, CXXC1, CYP4Z1, DAO, DDX59, DEFB119, DEFB134, DEPP1, DGAT2L6, DGCR6, DHH, DNASE1L3, DRD3, EMP1, EPGN, EXOC3L1, FAM153A,
FBXO28, FCER2, FGF21, FLNB, FNDC10, FRK, GABRG1, GALR3, GBP3, GCSAML, GFI1, GNG5B, GNG8, GOLGA6C, GOLGA8M, GPD1, GPR132, GPR22, GPR45, GRAPL, GSTT4, H4C14, HAUS3, HERC1, HOPX,
HSD3B7, HUS1B, IL17REL, ISLR2, ITGB2, JAML, JHY, KCNJ2, KDM4C, KIAA1210, KLF1, KLHL41, KLHL6, KRT3, LAMB3, LCMT1, LCT, LGALS4, LGALS7B, LIX1, LOC124900192, LOC124902436, LOX, LPO, LRRC72,
LTK, LY6G6C, LY6G6D, MAB21L3, MAD2L2, MAP1LC3C, MEIG1, MIOS, MORN5, MST1, MUC13, MYOM3, MYZAP, NAT2, NBPF20, NHLRC4, NIN, NLGN4X, NLRP6, NMBR, NOG, NOS1AP, NPAS2, NPIPA9, NUP43,
OPRL1, OR13G1, OR56A3, OR5AU1, OXER1, PABPC1L2A, PF4V1, PFN4, PGA5, PGAM4, PGCKA1, PGLYRP2, PHF24, PHYHIPL, PIK3R6, PLA2G4D, PMP2, PPP1R3G, PSG9, PSKH2, PSTPIP1, PTAR1, PTK6, PTP4A1, PTPN22,
PTPRC, RGPD3, RIIAD1, RNF113A, RNF130, RNF208, ROBO4, RRAD, RRM2, RS1, S100G, S100Z, SCRT2, SEC14L3, SLC17A8, SLC22A31, SLC22A6, SLC26A9, SLC2A13, SLC35E2B, SLC46A2, SMG8, SMYD1, SOSTDC1, SPAG8,
SPATA31H1, SPEF1, SPINK6, SPMIP7, SPRN, SPRR2F, SWSAP1, SYCE3, TAFA3, TAS2R46, TBX1, TBX10, TDRD9, TGM1, TLE5, TMEM223, TMEM233, TMEM81, TMEM89, TMPRSS3, TNFRSF6B, TNFSF10, TP53INP1, TTC24, UBAP1,
UCP3, UGT1A8, UNC13C, USP33, VCPIP1, VCX3B, VMA22, VN1R2, WFDC9, WNT11, ZAR1L, ZC3H11B, ZFR, ZNF577, ZNF688, ZNF705D, ZNF808

Silenced gene: PLBD1
